Organism: Homo sapiens
Source: Harmonizome dataset LINCS L1000 CMAP Signatures of Differentially Expressed Genes for Small Molecules
Set type: small molecule perturbation
Association: gene-small molecule associations by differential expression of gene following small molecule perturbation
Measurement: gene expression by L1000 assay

Increased expression (85):
1060P11.3, ADH1B, ADRB2, ALOX5, ATP11B, ATP2C1, AUTS2, BNC2, BUB1B, CALML4, CALR, CCND2, CD44, CD74, CDC42EP3, CDH1, CELSR1, CLDN3, COG7, CRABP2, CSTA, CTNND1, CX3CR1, CXCR4, CYP1B1,
DENND1B, DIPK1A, DMD, DMXL2, DNMT3A, EDNRA, EGFL6, EXT1, FASN, FHOD3, FLRT2, GUCY1A1, H2BC5, IFNAR1, IGF2R, IGHM, ITGA6, ITGAM, JAG1, KCTD12, KDR, LAPTM5, LPAR6, LYN, MAN1A1,
MEST, MYO1B, NELL2, NISCH, NRP1, NTAN1, NVL, NXN, PACSIN2, PEG10, PI4KA, PIK3CA, PLCB1, PLXNA1, PLXNC1, PMM2, PTGS1, PTPRK, PXN, PYCARD, RCBTB2, RGS1, SCPEP1, SEMA3C, SERPINA1,
SHB, SPON2, STS, TCF7L2, TCTA, TNFRSF21, USP13, VNN1, XIST, ZNF274

Decreased expression (48):
ADIRF AGR2 ANXA1 BAG2 BDH2 CD59 CDH2 CDKN2A CHL1 CPS1 CST3 CXCL8 DCK DDX3Y DNAJB1 DNAJC6 EGR3 EIF1AY F3 FBXO9 FEZ2 FOSB GPX3 HIGD1A HMGCS1
KRT7 MRPS30 MT1M NNMT PMP2 PON2 PRDX2 QDPR RAPGEF2 RCAN1 RPS11 SFN SLC27A2 SLC4A4 SST SUB1 TFAP2B TFF1 TFF3 TM4SF1 TNC TOB1 TSPAN13

Gene set: BRD-A09539288_HOMATROPINE BROMIDE_A549_24.0_h_10.0_um
